Organism: Homo sapiens
Source: Enrichr library L1000 Kinase and GPCR Perturbations
Set type: genes differentially expressed after knockdown, knockout, mutation or overexpression of the named gene
Resource: https://clue.io/

Up-regulated or higher (300):
ACKR5, ADCY9, AFF2, AKT1, ALX3, AMELY, ANGEL1, ANKFY1, ANKMY1, ARHGEF12, ARSD, ASB4, ASCL2, ASCL3, ATG2B, ATP2B3, AVPR1A, B9D2, BAIAP2L2, BCL2L11, BEST1, BMP8A, BTK, BTN2A1, BTN2A3P,
BTRC, C2CD2L, C8orf44, CACNA1G, CACNG5, CADPS, CAMSAP2, CASP10, CCDC134, CCDC33, CDC16, CDK13, CDKL5, CEP250, CEP290, CER1, CFAP410, CFAP74, CHAT, CHD4, CHMP1B, CHRNA10, CHRNA4, CHRND, CHRNE,
CIITA, CMKLR1, CNOT2, CNR2, COLQ, COQ8B, CPLANE2, CPNE1, CREBBP, CRYBA2, CTDP1, CUL7, CYP2U1, DCLK2, DDO, DDX27, DDX60, DECR1, DENND6B, DHRS12, DLGAP1, DLX6, DNAAF8, DOCK5, DOP1A,
DRD2, DRD3, DTX3, DYRK1A, DYRK1B, E2F2, EDA, EFNA2, EGF, EPB41L4A, EPHB2, ERCC1, ERICH1, ETV6, EVI5, EXOC7, EXTL1, FAM106A, FAM215A, FAT1, FBXO46, FBXW10B, FGF20, FOXO4, GALK2,
GARNL3, GDAP2, GDF11, GFER, GIPR, GPC1, GPR45, GPR68, GPR85, GPX5, GRID2, H2BC11, H2BC13, H3-4, HDLBP, HFE, HLA-DOA, HLA-DRB6, HNF1A, HNF4A, HNF4G, HOXB1, HOXC10, HOXD9, HPS1,
IDS, IFNW1, IFT54, IKBKB, IL21, IL23A, IL5RA, IQCK, IRGQ, IVD, JAK3, KBTBD2, KCNJ13, KCNQ4, KDM2A, KDM4A, KDM6A, KHNYN, KIAA1654, KIF25-AS1, KLK14, KRT83, KSR1, L3MBTL1, LAMTOR2,
LATS1, LCOR, LIMK2, LINC00574, LINC02249, LMNA, LOC100130354, LOC100287483, LOC100294145, LOC100507164, LOC220077, LOC644450, LOC646934, LPAL2, LPAR2, LZTS1, MAGEL2, MAP3K11, MAPK11, MAPK8IP3, MAU2, MC1R, MCF2L-AS1, MDM2, MED14,
MEG3, MGAT3, MGAT5, MGC2889, MKRN7P, MPIG6B, MSH3, MTRF1L, MXD4, MYL6, MYO1A, MYO5A, MYO7B, N4BP1, NDST2, NECTIN1, NEIL1, NEU2, NEU3, NEUROG3, NFKB2, NOP16, NOS2, NPY4R, NR5A1,
NRDE2, NRIP2, OBI1, OPRD1, OR3A1, OR3A3, OR7A10, OXT, PAX3, PAX7, PCDHGA11, PDCD6, PDIA2, PDX1, PDXDC1, PDZD7, PHF3, PI4K2A, PLAAT2, PNISR, PPARD, PRAMEF12, PRKACA, PSEN2, PUM1,
RABEP2, RAP1GAP, RAP2B, RAPSN, RASAL2, RBBP6, RBCK1, RBM6, RECQL5, RELB, RNF170, RNF40, RPL37, RTCA, RXRG, SAFB, SAP30BP, SARDH, SDK2, SEMA3D, SGCD, SH3PXD2A, SIGLEC8, SIK2, SLC12A4,
SLC24A1, SLC26A1, SLC2A4, SLC50A1, SLIT3, SMG7-AS1, SNIP1, SNRK, SOX1, SPAG11B, SPATA6L, SPTLC2, SSBP2, SYNE2, SYNRG, TACR1, TAS2R3, TBXA2R, TLX2, TMEM212, TMPRSS6, TPT1, TRIM15, TRIP11, TRPC3,
TSC22D2, TTLL3, UBXN1, USP47, USP7, USP9X, VEZT, VPS13B, WSCD2, XCR1, XPNPEP2, ZFYVE9, ZIC4, ZNF205-AS1, ZNF222, ZNF44, ZNF460, ZNF471, ZNF576, ZNF639, ZNF701, ZNF771, ZNF79, ZNF81, ZZEF1

Down-regulated or lower (300):
LINC00588, CCHCR1, DHODH, GK2, RPS29, POT1, ABHD10, RPS15A, CDC23, CSTF1, RPSA, TPI1, MTMR8, PGAM1, RNASEH2B, ADAM20, BZW1, SIRT4, PFDN1, GSG1, NUP54, OPRM1, BAG1, IFNA5, ADARB2,
RPL41, RPLP1, TNFSF8, POM121L9P, UCP1, TAS2R8, PRKAA2, ARHGAP1, SLC39A1, ERC2-IT1, GABRA3, EXOG, RBBP9, PCCB, RAD51, CEP55, MRPL48, TNNI3K, TAS2R4, CATSPERG, PCDHA2, KIR3DX1, UNC13B, GPR52, MAGEC3,
THOC5, RPS18, UBQLN3, OXSR1, DDX4, RPS6, LILRA5, OR2B6, NDC1, BFSP1, DDX46, GFPT1, PPP5C, TOP3A, ATF7, FRS3, ATXN8OS, LDHAL6B, CLSPN, WDHD1, RPL34, LINC00474, PRUNE1, MIF, OR5I1,
ACTL7A, NCR1, CDC25C, CDKL3, OR2W1, MRPS14, CNKSR2, RPS3A, MPP2, SCAND2P, SLC5A4, ZFR2, UMPS, GNL3LP1, DOLPP1, REEP5, TEX41, TES, EEF1A1, GLI2, FTSJ1, RPL32, PPP1R2C, LDHC, GART,
CRHR2, SLC5A7, LMAN1, RPS10, DRD4, TMEM97, RPL9, IGH, MED27, ATAD5, CHEK1, PYGB, NYX, PEX14, NPY2R, FMO6P, HTR5A, MRE11, UTF1, GAD2, PHLPP2, DNAJC8, AAMDC, RRP7A, UCHL5,
RPA2, RPL27, RBMXL2, ADAM18, HRH4, PRIM2, NUDT7, ARMCX4, TRMO, MIER2, TMSB10, OR2J2, FSCN3, SHMT1, ADCY10, IPO9, ZNF143, BUD31, RPS14, FLOT1, CCDC82, TUBA8, RPL21, RPS4X, NEK4,
FOXE3, MDC1, PGK2, FOXN1, TAF6L, EEF1E1, SF3B3, IFNA16, AARS1, DHX34, TULP2, CNNM3, GLE1, SMYD5, CHAF1A, MTOR, LOC100130331, HDAC6, RUNX2, OR1D2, PPIA, TRPM8, RPL23A, SSBP1, LOC145678,
HIRIP3, CNTLN, CATR1, TAAR3P, CCR4, MVK, APEX2, IFNA2, KRT38, CORT, ZP2, SYPL1, WNT8B, MYCNOS, SLC12A5, DGCR5, GCNT2, ZCCHC4, TLE1, RPS27, HYDIN, APOL5, CYP20A1, RPA4, PRPSAP2,
CABP5, GPR32, CLOCK, ZNF609, MCRS1, TFDP3, DLGAP2, EIF4EBP1, MRPL49, DARS2, ZKSCAN3, BEND5, LOC441601, OR7A17, CENPQ, GNAS, IPO7, CTAGE1, LOC100131298, FAM234B, PRPS1L1, RPLP0, CRB1, PLAC4, BEAN1,
ULK4, TACR3, SSX7, ACSBG2, RBM12B-AS1, OR1A1, DLD, MTG1, HTT, ZNF250, FSTL4, SLC6A2, POLR3C, GABRG2, CYLC2, RAE1, AP4S1, RPL12, UCN, ZNF41, FEN1, RPL24, SHCBP1L, ALKBH4, NCKIPSD,
RNF8, F2RL3, ADAM5, CHD1L, PPP1CC, KDM4D, AURKC, RAD17, TUBA1B, TBX4, ORC5, PRDM13, MADD, EXOSC2, ACKR2, HR44, AKR1C3, DSCC1, ADAM3A, ZNF197, IFNA10, COX8A, ZNF142, SETD4, DNPEP,
ADPRH, GRM1, BUB1, NUP188, KYAT1, GTF2A2, LDHB, ADAM22, SOX14, SCNN1G, VDAC3, CRYBA1, ZNF550, RRH, MS4A5, SETDB1, CACTIN, VAC14, ENDOU, AQR, NNMT, XRCC6, SLC25A46, EPS15L1, SPAM1

Gene list: LYN knockdown 96h A375
